Set: Down-regulated Genes In The Heart Of Dox Treated FRDAkd Mice At 20 Wk GSE98790
Species: Homo sapiens
Database: Enrichr library HDSigDB Human 2021
Study: GSE98790
Set type: gene signatures collected for Huntington's disease research
Resource: https://www.hdinhd.org/

Genes (183):
ABCC9, ABHD5, ACADS, ACVR2B, ACY3, ADK, AK4, AK4P3, AKAP7, AKR7A2, AKR7A3, AKR7L, ANAPC16, ANO10, APIP, AQP1, ARHGEF19, ART5, ATPAF2, BBLN, C1QTNF4, CDH13, CENPA, CEP112, CHPT1,
CHURC1, COG6, CRYBA4, CTF1, CTNNAL1, CYCS, DBT, DCAKD, DDO, DELE1, DPP3, DPY30, DRC8, DTNA, DUSP28, EEF1AKMT1, EIF4A2, ENTPD4, ENTPD5, EPAS1, FAHD2A, FAHD2B, FAM234A, FBXL22, FITM1,
FKBP4, FLT1, FLVCR2, FOXRED1, FPGT-TNNI3K, FXN, GCHFR, GHR, GNA12, GNPAT, GPT, GRB14, GSTK1, GUCD1, GUK1, GZMM, H2BC10, H2BC11, H2BC13, H2BC21, H2BC4, H2BC5, H2BC6, H2BC7, H2BC8,
HCN2, HSPD1, HTRA1, IDH3A, IFT81, IGSF1, IL15, KANK3, KCNIP2, KCNV2, KLHDC1, KLHL24, KMT5A, LAGE3, LDHD, LMCD1, LRRC20, LSMEM1, LTO1, LYNX1, LYNX1-SLURP2, MARCHF6, MAVS, MCEE, MCF2L,
MFF, MIF4GD, MKKS, MOV10L1, MPV17, MREG, MRPL34, MRPL9, MRPS25, NAA35, NACC2, NAPRT, NDUFB6, NDUFS2, NUTF2, OPLAH, OXLD1, PABPC4, PACSIN3, PCCA, PEX6, PFKL, PGAP2, PGM5, PINK1,
PITHD1, PKIG, PLEKHF1, POLR2J, POLR2J2, POLR2J3, PRDX5, PSMA3, PSME1, PTS, PXMP2, RAB11FIP3, RAB5A, RAN, RARB, RCSD1, RDM1, RIC8B, RMND1, RNF5, ROM1, RPS6KA2, RPUSD4, RSL24D1, RTN2,
SCN4B, SCUBE2, SELENBP1, SH3RF2, SLC25A15, SLC25A26, SLC25A38, SLC25A47, SLC41A3, SNAI3, SNX4, SPRYD4, SPRYD7, SPTB, SRL, STX7, SYNGR2, SYNJ2BP, TAC1, TARS3, TBC1D10C, TEF, THA1P, TMEM141, TMEM42,
TNNI3K, TNNT1, TRPC4AP, TSC22D1, TTLL1, UBAP2L, ULK2, USP46
